Organism: Homo sapiens
Source: Enrichr library Proteomics Drug Atlas 2023
Set type: proteins whose abundance changes after treatment with a compound
Resource: https://www.nature.com/articles/s41587-022-01539-0

Up-regulated or higher (145):
- MARCKSL1 (MARCKS like 1)
- FXN (frataxin)
- COMMD9 (COMM domain containing 9)
- CTTN (cortactin)
- SF3B5 (splicing factor 3b subunit 5)
- GCSH (glycine cleavage system protein H)
- POLR2L (RNA polymerase II, I and III subunit L)
- ZNF428 (zinc finger protein 428)
- BLOC1S2 (biogenesis of lysosomal organelles complex 1 subunit 2)
- SP110 (SP110 nuclear body protein)
- IRF2 (interferon regulatory factor 2)
- POLR2J (RNA polymerase II subunit J)
- TMEM160 (transmembrane protein 160)
- PET117 (PET117 cytochrome c oxidase chaperone)
- PHF20 (PHD finger protein 20)
- DAAM1 (dishevelled associated activator of morphogenesis 1)
- PAK5 (p21 (RAC1) activated kinase 5)
- CLTA (clathrin light chain A)
- ATAT1 (alpha tubulin acetyltransferase 1)
- ELOC (elongin C)
- BRD10 (bromodomain containing 10)
- ADIRF (adipogenesis regulatory factor)
- NACC2 (NACC family member 2)
- LTBP4 (latent transforming growth factor beta binding protein 4)
- SRI (sorcin)
- FAM162A (family with sequence similarity 162 member A)
- CTSV (cathepsin V)
- TADA2A (transcriptional adaptor 2A)
- CLTB (clathrin light chain B)
- RPE (ribulose-5-phosphate-3-epimerase)
- BBS1 (Bardet-Biedl syndrome 1)
- PTMS (parathymosin)
- MED15 (mediator complex subunit 15)
- RFX3 (regulatory factor X3)
- TROAP (trophinin associated protein)
- SIX5 (SIX homeobox 5)
- PAIP2 (poly(A) binding protein interacting protein 2)
- CEP83 (centrosomal protein 83)
- FSD1L (fibronectin type III and SPRY domain containing 1 like)
- ANP32A (acidic nuclear phosphoprotein 32 family member A)
- PRKCG (protein kinase C gamma)
- THUMPD2 (THUMP domain 2 tRNA and snRNA guanosine methyltransferase)
- TXNDC11 (thioredoxin domain containing 11)
- ASB1 (ankyrin repeat and SOCS box containing 1)
- CLK2 (CDC like kinase 2)
- TANK (TRAF family member associated NFKB activator)
- MED25 (mediator complex subunit 25)
- ZMAT5 (zinc finger matrin-type 5)
- CDC26 (cell division cycle 26)
- RBL2 (RB transcriptional corepressor like 2)
- SS18 (SS18 subunit of BAF chromatin remodeling complex)
- SNX16 (sorting nexin 16)
- OBSL1 (obscurin like cytoskeletal adaptor 1)
- IKBKG (inhibitor of nuclear factor kappa B kinase regulatory subunit gamma)
- CNTRL (centriolin)
- MYO1G (myosin IG)
- DENND1A (DENN domain containing 1A)
- CDK2AP1 (cyclin dependent kinase 2 associated protein 1)
- CCDC32 (coiled-coil domain containing 32)
- TRMO (tRNA methyltransferase O)
- MXRA7 (matrix remodeling associated 7)
- MZT2A (mitotic spindle organizing protein 2A)
- S100A6 (S100 calcium binding protein A6)
- IQSEC2 (IQ motif and Sec7 domain ArfGEF 2)
- RPL10 (ribosomal protein L10)
- DYNLRB1 (dynein light chain roadblock-type 1)
- BIRC5 (baculoviral IAP repeat containing 5)
- CHTOP (chromatin target of PRMT1)
- TIMM50 (translocase of inner mitochondrial membrane 50)
- CRIM1 (cysteine rich transmembrane BMP regulator 1)
- COP1 (COP1 E3 ubiquitin ligase)
- MIMS1 (mitochondrial inner membrane structural 1)
- CXXC5 (CXXC finger protein 5)
- CD99 (CD99 molecule (Xg blood group))
- SP2 (Sp2 transcription factor)
- JPT1 (Jupiter microtubule associated homolog 1)
- MCM3 (minichromosome maintenance complex component 3)
- SC5D (sterol-C5-desaturase)
- COA4 (cytochrome c oxidase assembly factor 4 homolog)
- RWDD1 (RWD domain containing 1)
- MTPN (myotrophin)
- PFDN1 (prefoldin subunit 1)
- PTMA (prothymosin alpha)
- GNS (glucosamine (N-acetyl)-6-sulfatase)
- ANP32B (acidic nuclear phosphoprotein 32 family member B)
- FSTL1 (follistatin like 1)
- AEBP2 (AE binding protein 2)
- GPS2 (G protein pathway suppressor 2)
- SLC25A29 (solute carrier family 25 member 29)
- KBTBD8 (kelch repeat and BTB domain containing 8)
- RNF181 (ring finger protein 181)
- FAM234B (family with sequence similarity 234 member B)
- PPP1R35 (protein phosphatase 1 regulatory subunit 35)
- UNC93B1 (unc-93B1 regulator of TLR signaling)
- DBI (diazepam binding inhibitor, acyl-CoA binding protein)
- POTEI (POTE ankyrin domain family member I)
- GAB1 (GRB2 associated binding protein 1)
- ANAPC16 (anaphase promoting complex subunit 16)
- VIM (vimentin)
- HACE1 (HECT domain and ankyrin repeat containing E3 ubiquitin protein ligase 1)
- CDC25C (cell division cycle 25C)
- MAF1 (MAF1 negative regulator of RNA polymerase III)
- AKTIP (AKT interacting protein)
- OVCA2 (OVCA2 serine hydrolase domain containing)
- S100A4 (S100 calcium binding protein A4)
- GPSM2 (G protein signaling modulator 2)
- RPL26 (ribosomal protein L26)
- TPM3 (tropomyosin 3)
- MYT1 (myelin transcription factor 1)
- FBXW7 (F-box and WD repeat domain containing 7)
- ZNF185 (zinc finger protein 185 with LIM domain)
- GPANK1 (G-patch domain and ankyrin repeats 1)
- ALDOC (aldolase, fructose-bisphosphate C)
- TPM4 (tropomyosin 4)
- CCDC57 (coiled-coil domain containing 57)
- TPM2 (tropomyosin 2)
- CADM4 (cell adhesion molecule 4)
- LSM11 (LSM11, U7 small nuclear RNA associated)
- ATP23 (ATP23 metallopeptidase and ATP synthase assembly factor homolog)
- NTN1 (netrin 1)
- SYN2 (synapsin II)
- TBC1D9 (TBC1 domain family member 9)
- SLC25A39 (solute carrier family 25 member 39)
- TAPT1 (transmembrane anterior posterior transformation 1)
- TEN1 (TEN1 subunit of CST complex)
- CHCHD4 (coiled-coil-helix-coiled-coil-helix domain containing 4)
- METAP2 (methionyl aminopeptidase 2)
- PNKD (PNKD metallo-beta-lactamase domain containing)
- ISYNA1 (inositol-3-phosphate synthase 1)
- ADGRF1 (adhesion G protein-coupled receptor F1)
- KMT2B (lysine methyltransferase 2B)
- TOMM5 (translocase of outer mitochondrial membrane 5)
- CYP27B1 (cytochrome P450 family 27 subfamily B member 1)
- ARL6IP6 (ARF like GTPase 6 interacting protein 6)
- TCHP (trichoplein keratin filament binding)
- ANO8 (anoctamin 8)
- MRFAP1 (Morf4 family associated protein 1)
- FCSK (fucose kinase)
- LGALS1 (galectin 1)
- TTLL4 (tubulin tyrosine ligase like 4)
- DEPDC1 (DEP domain containing 1)
- COA6 (cytochrome c oxidase assembly factor 6)
- TRIAP1 (TP53 regulated inhibitor of apoptosis 1)
- ASPHD2 (aspartate beta-hydroxylase domain containing 2)
- CARD10 (caspase recruitment domain family member 10)

Down-regulated or lower (145):
AASDH, ABCC3, ABHD2, ABHD3, ADAM22, AFF1, AMMECR1L, AMOT, ANKRD22, ANKRD46, APEX2, ARL13B, ASB13, ATF6, AXIN1, CCDC158, CD55, CDCA5, CEP295, CNTNAP3, COQ10B, CST6, CYBRD1, CYP24A1, CYP4F22,
DCLRE1B, DCLRE1C, DERPC, DHRS3, DMWD, DST, DUSP4, EDEM2, EIF3C, EMP3, ENTPD6, ERBB3, ESYT2, ETV5, F2RL1, F5, FAN1, FBRSL1, FKBPL, FOXC1, FOXO1, FRMPD1, GDF15, GGPS1, HAUS4,
HECW1, HERPUD1, HSD17B7, HSH2D, IFRD1, IFT22, IMMT, ING4, KAZN, KDELR1, KDM6A, KIFC3, KLHL12, KLHL18, LAMA1, LEPROTL1, LMTK2, MAP3K1, MAU2, MBLAC2, MED26, MID1IP1, MIIP, MINDY4, MLST8,
MLXIPL, MRPS14, MTF1, MZT2B, NAT9, NDFIP1, NECTIN1, NFE2L2, NFKBIL1, NRP1, OGFOD3, ORMDL1, OTULINL, PCSK5, PDZD11, PIGQ, PLAUR, PLCL2, POP5, PPP1R14C, PSMB10, RAB27A, RABAC1, RELL1, RNF5,
ROGDI, SAT2, SDCCAG8, SEC22A, SEMA3C, SEZ6L2, SH3PXD2A, SHMT2, SLC1A1, SLC25A28, SLC25A52, SLC38A7, SLC9B2, SMAD9, SP1, SP140L, SPRTN, SRXN1, STC2, SUPT3H, SYNE4, TCOF1, TEP1, TMEM101, TMEM161B,
TMEM9, TMUB2, TRAF4, TSKU, TTLL5, TTN, TYW5, UBE2E2, VPS28, WDR83, WNT10B, ZBED5, ZBTB45, ZBTB48, ZBTB6, ZKSCAN2, ZNF114, ZNF354B, ZNF451, ZRSR2

Gene list: 7-Hydroxycoumarine
